# Small cell carcinoma of lung C0149925 human GSE1037 sample 362

Organism: Homo sapiens
Source: Enrichr library Disease Perturbations from GEO
Set type: genes differentially expressed in disease samples or models against controls
Resource: http://www.ncbi.nlm.nih.gov/geo/

Up-regulated or higher (227):
ACADS, ALDOA, ANLN, ANP32E, ARSL, ASCL1, ASNS, ATP1A1, ATP5MF, AURKA, AVL9, BBLN, BEX1, BEX2, BUB1, BUB1B, CBX3, CCNB1, CCT5, CDC45, CDCA2, CDCA4, CDCA7, CDCA8, CDK1,
CDKN2C, CDKN3, CENPA, CIT, CKAP2, CKAP2L, CLDN2, CLOCK, CLPTM1L, CPSF4, CPT2, CSE1L, CTHRC1, CUTA, CYCS, DAP, DAP3, DCTPP1, DHCR7, DKFZP586I1420, DLGAP5, DLK1, DNPH1, DPYSL5, DSCC1,
DTL, ECSIT, ECT2, ENO1, EPR1, ESPN, ESRP1, EZH2, FAM117B, FAM221A, FANCD2, FDX2, FGD1, FGF11, FH, GABRA1, GAD1, GALE, GARS1, GDA, GDAP1, GGCT, GJB2, GLO1, GMDS,
GOT1, GUCY1B2, H1-2, H2AC6, H2AZ1, H2BC12, H2BC13, H2BC21, H2BC5, H2BC7, H4C15, HCN2, HDGF, HJURP, HNRNPA2B1, HOXD1, HSD17B2, IGF2BP3, IGSF9, ILF2, ILF3, IMPA2, INA, JPT1, KIAA1217,
KIF14, KLHDC3, KPNA2, KRT78, KRT8P12, LAGE3, LDHA, LHX2, LINC01553, LOC100133163, LOC253012, LOC256676, LOC283267, LOC346085, LOC643790, LOC645757, LSM5, MAD2L1, MAGEA6, MAGEB3, MALSU1, MANF, MATCAP2, MCCC1, MCM3,
MCM6, MCM7, MED20, MGAM, MLLT11, MMP12, MNX1, MRPS33, MSH2, MTHFD2, MTMR2, MYBL2, NAGPA, NAXE, NDN, NEIL3, NEK2, NFE2L3, NIPSNAP1, NME1-NME2, NNT, NONO, NRGN, NSUN2, NUF2,
NUP42, OK/KNS-CL.3, ORC5, PAIP1, PALS2, PANK1, PAX9, PBK, PDE11A, PDZD11, PHF8, PPFIBP2, PRDX2, PRELID3B, PSAT1, PTTG1, RAB3B, RAB5IF, RAD51, RCC2, RFC4, RP11-35N6.1, RUMY2, SAAL1, SCG2,
SEC61A1, SEPHS2, SERPINB7, SERPIND1, SESN2, SKP2, SLC25A40, SLC2A1, SLC36A3, SLC36A4, SLC7A11, SMARCC1, SNHG29, SOX4, SPAG5, SPATA4, SPP1, SRP9, SRPK1, SRRM4, STMN1, STMN2, SULT4A1, TK1, TMEFF1,
TMEM106C, TMEM97, TOP2A, TPD52, TPX2, TRIM54, TRIM9, TTK, TUBB, TUBB2A, UBA6-DT, UBE2C, UBE2T, UBXN7, UCHL1, UNG, WDR5, XAGE1A, XPOT, YKT6, ZC3HAV1L, ZIC2, ZNF587, ZNF781, ZNF829,
ZNRF2, ZWINT

Down-regulated or lower (373):
CCN2, TAMALIN, EPAS1, NR4A1, HYDIN2, WIF1, VWF, ACKR3, EFEMP1, VIM, CXCL1, HPGD, PTPRE, ADH1C, ADH1B, TSPAN2, CD83, TPSB2, SLC1A1, SH3BP5, HOPX, FHL5, ABCA6, AHNAK, FABP6,
TNS2, FRMD3, IER2, SASH1, FILIP1L, NR4A3, MTERF4, CH25H, ANOS1, FMO2, CLDN18, PPP1R12C, RAB11FIP1, NFKBIA, FGD5, LOC100128178, SH3BGRL, ETS1, SLC40A1, ABCD1, ISM1, AGR3, ZBED2, TEK, FLI1,
SFTPC, RGS1, PAPSS2, LOC387763, CCL4L1, MT2A, MAML2, TKT, SDC2, MME, BTNL9, SPATA31A1, ERAP2, DOCK11, MAL, PLA2G15, HYAL1, NFATC2, FAM131C, CTSE, MYOC, LUM, ADAMTS8, FBLN5, SLC16A12,
FBXO33, ROBO4, AMT, FN3K, CAPN9, SLC39A8, CYYR1, ADRB1, CAV1, HLA-DQB2, SSC4D, VEGFD, GIMAP6, PLAC8, FABP4, PDCD6IP, ZCCHC24, HBE1, TYROBP, CCL3, LOC100128821, EZR, TGFBR3, MBNL1, HLA-DPB1,
S100A4, GPM6A, TNFAIP3, TMCC2, THBD, CSRNP1, CCL2, LOC100128388, CPQ, FBLN2, GPM6B, SMARCD3, RAB7A, MOXD1, SNX25, SOX7, CTSLP3, SEMA3G, MYADM, COL28A1, PCOLCE2, DPT, CCL3L3, CBX7, IL18R1,
TLR4, SAMHD1, S100A8, PPP1R16B, LMO3, PDLIM3, ZNF766, CD2, AQP4, SCNN1B, GRK5, SESN1, CFHR1, CRIM1, GIMAP4, PECAM1, SELL, ARHGEF6, CRIP1, F3, PLEK, ADIRF, GRIA1, MT1X, RASSF8,
KLRB1, CFAP69, SLC46A2, CLEC14A, FAM107A, MT1G, ATF3, GCOM1, APOLD1, EGR1, TREM1, RRAD, CPA3, LMO2, ZFY, AGER, STARD9, PLPP3, ELMOD1, C9orf50, GEM, SELE, PI4KAP1, ST6GALNAC5, SLC6A13,
MGP, SPON1, SYNE1, C1QTNF2, EMP2, CD163, CRIP3, CALCRL, FAT1, NEXN, CLEC1A, MYL9, CD34, AQP9, FMO1, EMP1, FOS, S100A10, RRAGA, NECAB1, CAMP, MAOB, HLA-DRB1, CFH, SRD5A1,
SCGB1A1, TACC1, PLEKHH2, GAS7, KIAA0232, HLA-DQA1, AQP3, IL1R1, RPGR, SNRK, LILRB2, TNFSF10, BCAT2, TMEM119, CCN1, SRGN, ABCC9, PHACTR2, RASL12, TCIM, FAM162B, CXCL2, CASP1, CD48, DNAAF1,
PZP, RGS18, SH2D3C, NEGR1, GPRC5A, EMCN, SORBS1, POSTN, LRRN3, HBBP1, SYNPO2, ANXA8L1, ARHGAP42, C8orf34, RASSF2, RAB27B, GKN2, SERINC1, AREG, EDNRB, FAM81B, SNTN, EDNRA, NPR1, BAG3,
NTN4, ITM2B, SWAP70, ADGRL4, LOC100049716, BMP6, CXCL12, SVEP1, PMP22, IKZF4, PDZD2, CLIC5, LHFPL6, SOCS3, ANGPTL1, RAB31, DACH1, CD9, KLK11, CDHR3, PELI1, LAMA2, STXBP6, ADGRE5, TCF4,
C1QTNF7, FCER1A, EVI2B, HLA-DRA, FHL1, DNASE2B, PTPRM, FAM13C, LAMA4, GPC3, ATP10A, RARRES2, SLC35A2, MT1B, NFIA, ERG, PRDM6, PCDH17, CD52, CTSO, LY75, RCSD1, NINJ2, MMP2, RADX,
FEZ1, GAS1, DIPK2B, CCDC12, MT3, HCLS1, ITM2A, MRC1, SARS1, FIBIN, PALMD, KDR, MS4A7, CX3CL1, GABRE, CD93, MEF2C, GSN-AS1, CAV2, DOCK8, MT1H, GNG11, CRISPLD2, CCL18, MT1E,
GMFG, INPP5D, IL7R, LYVE1, SGK1, RGCC, MT1L, SLPI, ZNF521, SPARCL1, KLF4, GADD45B, UTRN, CDH5, S1PR1, RCBTB2, LOC90520, HLA-DQB1, SCHIP1, PLPPR4, ARHGAP30, TIMP3, MT1M, ALOX5AP, CRYBG1,
OTUD1, AOX1, CFAP43, SGCE, APRG1, REC8, ENPP2, LRRC57, DLC1, BARX1, EGFL6, TMEM47, CSGALNACT1, OGN, ANXA1, BMP1, PTGS2, CST7, TRPC3, RGS2, KITLG, NEDD9, FBLN1

Study: GSE1037
